Set: Sulbactam-671 mg/kg in Saline-Rat-Kidney-5d
Species: Rattus norvegicus
Database: Enrichr library DrugMatrix
Set type: genes differentially expressed in rat or human cells and tissues after a compound
Resource: https://ntp.niehs.nih.gov/drugmatrix/

Up-regulated or higher (288):
Aadat Acaa2 Acadl Acadvl Acsl4 Actl6a Akap4 Alb Amfr Ammecr1l Ankrd13c Anxa1 Apoa2 Apoc1 Araf Arl6ip5 Aspa Atp1b1 Atp5mc3 Atp6v0b Atp6v1h Baat Babam2 Bach1 Brk1
Brox Btf3 C18h18orf32 C1qc Calml4 Ccng1 Cdc50a Cdh1 Cfap20 Cggbp1 Chst10 Churc1 Ciao2a Cisd1 Clk4 Clpx Cltrn Cmbl Cnppd1 Col4a5 Commd6 Comt Cox14 Cox7b Cp
Cpeb4 Crb3 Crem Csrp1 Cstb Ctsh Ctsl Cul3 Cxcl12 Dab2ip Dcn Defb1 Dennd4c Diaph1 Dnaja2 Dnajc15 Dph3 Dram2 Eef1b2 Eif2s1 Eif2s2 Eif4a1 Eif5 Emb Emc3
Ephx2 Erlin1 Fabp1 Fbxo11 Fcgrt Fkbp5 Fth1 Furin G3bp2 Gabarap Gbe1 Gc Gchfr Gclc Gda Gdf15 Ggh Glrx3 Glul Gnmt Gnpnat1 Gpx3 Grpel1 Gstp1 Hacl1
Hdac6 Hdip1 HIAT1 Hmga2 Hnrnpk Hopx Hp Hprt1 Hsd17b10 Hspbap1 Hspe1 Ibsp Ipmk Irak2 Itm2c Itpa Kcnt1 Klf9 Kmt2b Lactb2 Lage3 Lamtor1 Lmbrd1 LOC100125365 LOC302085
LOC690109 Lrpap1 Lrrc42 Lsm14a Lsm3 Ltap1 Lyrm1 Mag Mat2b Mcrip2 Me1 Med21 Memo1 Mfn1 Mgst1 Mmp11 Mrpl15 Mrpl32 Mrpl41 Mrpl50 Mrpl9 Mrps23 Mrps24 Mrps33 Mrps7
Msrb1 Nae1 Nat8f3 Naxe Ncbp1 Ndrg1 Ndufb8 Nedd8 Nfe2l2 Nifk Nlgn2 Nubp1 Odc1 Orm1 Pah Pcf11 Pdcd2 Pdcd6ip Pdzd11 Pex1 Pfdn1 Pfdn5 Pgm2 Pklr Plcg1
Pmpca Popdc2 Ppa1 Ppcs Ppfia4 Ppie Prap1 Prpf4b Psma5 Psma6 Psmb3 Psmb4 Psmb7 Psmc2 Psmd12 Rab11a Rab17 Ran Rapgef5 Rarres2 Rbbp6 Rbbp7 Rbis Rbp1 Rbpms
RGD1565157 Rhoc Rida Rnaset2 Rpl32 Rpl35a Rpl39 Rps10 Rps15 Rps17 Rps19 Rps3a Rpsa Rsrc2 RT1-DMb S100a16 S100a4 Sar1b Scoc Sec23b Selenof Selenoh Selenow Serpina3c Sert1
Sertad1 Slc22a12 Slc22a18 Slc22a2 Slc25a33 Slc2a5 Slc6a18 Slc9a3 Smad5 Snx5 Sorbs1 Sptbn1 Src St3gal6 Stmn1 Sult1a1 Sult1e1 Tacr1 Tagln2 Tbca Tbce Tbpl1 Tceal9 Tfam Tgoln2
Timm10 Tm9sf2 Tmed7 Tmem147 Tmem14c Tmem208 Tmem223 Tmem252 Tmem256 Tmem50a Tnfrsf12a Trak1 Trpm7 Tsc22d1 Tsku Txn1 Txndc12 Txnip Uba2 Ube2b Ubl3 Ugp2 UGT1A6 Uqcc2 Usp2
Usp3 Uxt Vmp1 Vps51 Washc3 Wfdc2 Wls Wtap Yipf1 Yrdc Ythdf3 Zfand6 Zfp354a

Down-regulated or lower (312):
Tpm4, Prodh2, Pxmp2, Zbtb7a, Igfbp5, Akr1a1, Hadh, Kank1, Rpl6, Crtap, Stard7, Rps11, Rab5if, Ndufs7, Ldhb, Chchd3, Cops9, Fads3, Crocc, Fbxw11, Dusp7, Cd63, Slc25a3, Klc4, Taldo1,
Upb1, Akr7a3, Slc4a4, Gsta3, Cfl1, Rpl21, Ehd1, Mrpl18, Mtarc2, Dio1, Myh9, Mrps35, Cx3cl1, Sephs2, Ca2, Mrpl17, Mecom, Serp1, Nfib, Slc25a4, Skap2, Rpl12, Ces1e, Pkig, Dnajc8,
Ppp1r1a, Coa5, Uqcrh, Snw1, Sparc, Ppp1cc, Psma4, Fmo1, Lamtor2, Fahd1, Tsen34, Ptgds, Gstt3, Atp5pb, Nipsnap1, Atp6v1c1, Dynll1, Ndufa5, Haao, Ndufa3, Atp5f1d, C13h1orf115, Gatm, RT1-Da, Nudt4,
Atp5f1a, Mrps31, Slc22a1, Ndel1, Ctbp1, Atrnl1, Plin3, Pnrc2, Gamt, Smpd1, Uqcrc2, Lamp1, Tmed9, Zfp36l1, Thnsl2, Dhrs11, Spp2, Anapc5, Rnf5, RGD1564906, Apoe, Thada, Copz1, Pacc1, Ccl6,
Trim28, Esd, Wsb2, Son, Rpl10a, Ldhal1, Ak3, Canx, Prdx1, Rack1, Mpst, Aldh6a1, Dennd5a, Timm13, Suclg1, Degs1, Psph, Fh, LOC103690178, Park7, Pttg1ip, Rps8, RGD1561181, Emc10, Rnasek,
Eps8l2, Lrp2, Decr1, Gga3, Ndufaf8, Atp5f1c, Ddit4l, Dpp7, Ddc, Eci3, Fem1b, Hao2, Serf2, Acox1, Slc3a1, Bkgd, Tmem134, Hsbp1, Ywhah, Pck1, Rtl8a, Eif3g, Arl2bp, Pabir1, Rpl10,
Plbd2, Mrps12, Abhd17c, Secisbp2l, Acsm2, Acss2, Ppp2ca, Selenop, Tgm2, Sft2d1, Dnlz, Cnpy3, Cyp2e1, Mrpl28, Stmp1, Hcfc1r1, Cmpk1, Lypla2, Espn, Tcea3, Rps6, Sostdc1, Tpt1, Isyna1, Arl8b,
Tagln, Rab29, Rnf10, Sod1, Selenbp1, Hibadh, Calm3, Plpp2, Cryab, Eef2, Tns1, C5h1orf210, Cd74, Cdc42, Fundc1, Fbp1, Ccdc47, Tubb4b, Palm2akap2, Cltc, Apcs, Nme3, Ethe1, Uap1l1, Mpnd,
Hmgn1, Lhpp, Sdcbp, Rps20, Oplah, Gsta2, Cth, Dcxr, Ap2m1, Eef1g, Srsf5, Mrps16, Oxa1l, PTHR1, Micos10, Npc2, Hoga1, Mrps9, Csde1, Slc16a1, Vps29, Pgam1, Ptcd3, C10h5orf15, Plpp3,
Tmlhe, Tomm22, Galnt11, Dpys, Apoo, Idh3g, Fn3k, Epcam, Hspa5, Agrn, Osgin1, Tmbim6, Dnajc9, Nherf1, Sdhb, Perp, Cxxc5, Hspa8, Folr1, Prelid1, P4hb, Thap3, Akr1b1, Nrep, Xylb,
Cisd3, Nr1h4, Sephs1, Hnrnpm, Umod, Ndufb7, Dgkg, Trappc1, Samm50, Wbp2, Tmem80, Abhd14b, Bri3, Anpep, Ip6k1, Mrfap1, Wdr83os, Gclm, Krt7, Maf, Coprs, Inmt, Cpq, Bsg, Atp5mc1,
Acy1, Kmt5a, Ugdh, Atp6ap2, Sgta, Tspan3, Dnpep, Pcbp1, Plpbp, Pgk1, Crym, Glod5, Trir, Atp6v1f, Arpin, Bend5, Pyroxd2, Ccni, Abca2, Dstn, G6pc1, Sumo3, Vdac2, Pccb, Pbld1,
Fbln5, Tardbp, Dynll2, Psma1, Pxmp4, Acta2, Tff3, Cox5a, Pgrmc1, Cryz, C1qbp, Snx3
